Gene set: Bromhexine-1200 mg/kg in CMC-Rat-Liver-5d
Species: Rattus norvegicus
Database: Enrichr library DrugMatrix
Set type: genes differentially expressed in rat or human cells and tissues after a compound
Resource: https://ntp.niehs.nih.gov/drugmatrix/

Up-regulated or higher (290):
Usp14, Cyp2c6, Afg3l2, Ebp, Gstt3, Ces1c, Abcc2, Timm23, Acat1, Sec23b, Calm2, Atp5mc3, Tpsb2, Trappc6a, Sod2, Hikeshi, Aadac, Acss2, Rpl10a, Chpt1, Rpl39, Akr1c14, Ephx1, Phpt1, Selenop,
Reep6, Kdelr2, Timm10b, Cmc1, Cbr4, Enc1, Pbld1, Lyplal1, Dstn, Ptpn21, Serpina10, Jun, Pdlim1, Rpl6, Esd, RGD1561181, Gstm1, Gsta3, Rnf139, Rnf128, Osgin1, Cd63, Churc1, Atp5po, Rpl32, Immt,
Bola3, Cd14, Abcb6, Ugdh, Acaa1b, Rps19, Tcea3, Vdac3, C1qbp, Prdx2, Adtrp, Mdh2, Pcca, Zc3h15-ps3, Cidea, Rps17, Irak1, Rpsa, Txn1, Nupr1, Bet1, Atp5mc2, Krcc1, P4hb, Tspan12,
Selenbp1, Mif, Rpl12, Thnsl2, Vdac2, Ola1, Me1, Slc22a18, Fads1, Fasn, Bola1, Tfam, Zwint, Timcc, Apoo, Akr7a3, Mcrip2, Samm50, Zfp36l1, Nfe2l2, Echdc2, Vps29, Chchd3, Nudt7, Serp1,
Cyb5b, Bkgd, Psmb4, Cmpk1, Uso1, Gclm, St3gal6, Slc10a1, Selenof, Adh7, Fth1, Cyp1a1, Acly, Rexo2, Pnpt1, Tm4sf4, Tmem205, Dhrs1, Abcc3, Mgst1, Psmc1, Psmb3, Hspe1, Psmd5, Pitrm1,
Ehhadh, Snrnp25, Psma4, Cpped1, Echs1, Rpl23, Psma1, Mal2, Nme2, Dhtkd1, Suclg1, Ran, Aasdhppt, Tmem223, Ebpl, UGT1A6, Timm13, Plpbp, Tmed2, Tubb4b, Cavin3, Rack1, Tmed9, Atf3, Chek1,
Pex5, Ppp1cb, Atp5pb, Mrpl15, Cpt2, RGD1564906, Atp5mc1, Mrpl17, Rbbp7, Acsm2, Acad8, Glyatl2, Comt, Rps8, Psme4, Cbs, Gadd45a, Ugt2b15, Cope, Ahcy, Ephx2, Tmed7, Creg1, Ndufb11, Pef1,
Sod1, Sc5d, Ltap1, Nqo1, Mrpl14, Hmgcr, Pdk4, Rps3a, Asgr1, Zfp36l2, Tmem14c, Commd6, Bcap31, Psme1, Sub1, Tent2, Rab11a, Pgrmc1, Ddc, Ptcd3, Orm1, Ndufb8, Icam1, Hadhb, Pdia4,
Pold4, Gsr, Atp5f1c, Gstt1, Hprt1, Cyp1a2, Tmem134, Psmb7, Uqcrh, Hrg, Sdhd, Lypla1, Tram1, Otc, Usp3, Ppp4r3a, Retsat, Fmo5, Emc3, Prdx1, Cpeb4, Pgam1, Cyp3a23-3a1, Acaa2, Nipsnap1,
Hebp1, Acsl4, Psma5, Acox1, Cept1, Maob, Sephs2, Timm10, Trappc13, Slc25a3, Cox7b, Hibadh, Nit2, Cops4, Tprg1l, Decr1, Psmd2, Slc2a2, Stradb, Cmbl, Uqcrc2, Mrps33, Gnai3, Rheb, Uox,
Cyb5a, Rida, Phb2, Mtch2, Gnpnat1, Psma6, Tsku, Aox1, Erlin1, Tbce, Apoa1, Pdcd6ip, Akr1d1, Rps6, Emc10, Ftcd, Cth, Gclc, Lactb2, Fads2, Zfyve21, RGD1565157, Rps20, Cks1b, Nae1,
Rnls, Auh, Lgals8, Tmem97, Hspb8, Adh1c, Mrps7, Rps10, Gpx2, Rbis, Rab5if, Gsta2, Use1, Eci3

Down-regulated or lower (310):
A2m, Abcc6, Abhd2, Abhd8, Abi1, Acsl1, Acta2, Adora3, Adra2b, Agt, Aif1, Ak2, Alad, Alas2, Alb, Aldh3a2, Amacr, Amfr, Ang, Apcs, Apoa2, Apoa5, Apoc1, Arf5, Asgr2,
Asic3, Aspg, Atp2b1, Atp5f1a, Atp5f1d, Avpr1a, Azgp1, Bach1, Bsg, Btf3, C13h1orf115, C1qa, C1qb, C1qc, C1s, C2, C3, C4bpa, C4bpb, C9, Ca3, Canx, Capn15, Ccdc80, Ccl6,
Cd302, Cd74, Cdc50a, Cdh17, Cdo1, Cela1, Cfi, Cib1, Cideb, Cisd3, Clec4f, Cmtr1, Col18a1, Copb2, Cops9, Cp, Cpb2, Cpn1, Cpq, Cpt1a, Creld2, Crym, Csrp1, Ctla2a, Ctsh,
Ctsl, Ctss, Cxcl12, Cyp2a2, Cyp2c11, Cyp2c22, Cyp2e1, Cyp4f6, Cyp51, Cyp7a1, Dab2ip, Dapk1, Dcxr, Ddx1, Depp1, Dgat2, Diaph1, Dio1, Dnase1l3, Eef1b2, Eif5, Etfb, F10, F5, Fabp7,
Fbp1, Fbxo9, Fcgrt, Fcna, Fetub, Fgb, Fh, Flna, Fmo1, Furin, G6pc1, Gamt, Gbe1, Gc, Gckr, Ghdc, Gjb1, Glod5, Glul, Gnb1, Gnmt, Gusb, Gys2, H1f0, Hacl1,
Hal, Hao2, Herpud1, Hmga2, Hmgn1, Hp, Hsd17b6, HSD3B, Hspa5, Hspa8, Ibsp, Igfbp3, Inhbe, Inmt, Inpp5d, Insig2, Ip6k1, Isca2, Itih3, Itih4, Jchain, Kcna2, Kdelr1, Khk, Pnp,
Kynu, Lcat, Ldha, Ldhal1, Lgals3bp, Lipc, Lman1, LOC100910973, LOC366772, LOC679725, LOC685548, Lrp1, Lsr, Ltbp4, Luc7l2, Lypla2, Manf, Map2k5, Marchf6, Mat1a, Mbl1, Med1, Mgat4b, Mgmt, Mmp2,
Mogs, Mpc1, Mpnd, Mpst, Mrpl42, Mrpl43, Mrps18a, Mrps5, Msrb1, Mst1, Mtarc1, Mtarc2, Napa, Ndufa5, Ndufb10, Ndufb7, Ndufs7, Nfib, Nlgn2, Notch2, Npc2, Nptxr, Nrep, Nt5e, Nudt4,
Oaf, Oas1k, Pah, Papss2, Pck1, Pecr, Pemt, Pgap6, Phlda3, Pigr, Pkdcc, Pklr, Plac8, Plbd2, Plg, Plpp3, Pmpca, Pmvk, Pc, Polr2i, Pon1, Popdc2, Ppdpf, Ppp1r3c, Prdx4,
Prkd3, Proc, Prodh1, Prph, Pts, Pttg1ip, Puf60, Pxmp2, Pyroxd2, Rab29, Rarres2, Rbp1, Rcl1, Rdh16, RGD1563521, RGD1565889, Rnase4, Rpl10, Rpl29, Rps11, RT1-Da, Sar1b, Scarb1, Scp2, Sdc2,
Sdf2l1, Sdf4, Sdhb, Sds, Septin9, Serbp1, Serpina3c, Serpina3m, Serpina3n, Serpind1, Serping1, Serpini2, Sert1, Sf3b2, Slc22a7, Slc25a25, Slc34a2, Slpi, Smad5, Smpd1, Snw1, Son, Sparc, Spp2, Stac3,
Stard10, Stat2, Stmn1, Sult1a1, SULT1C1, Sult1e1, Sumo3, Swi5, Tacr1, Tagln2, Tardbp, Tln2, Tmbim6, Tmem150a, Tmem176a, Tmem256, Tpt1, Trir, Tsc22d1, Tst, Ttc13, Ttn, Txnip, Tyrobp, Ube2b,
Uhrf2, Upb1, Urah, Vim, Vkorc1, Vps51, Vtn, Wbp1l, Wfdc2, Ypel3
